Gene set: Sirt6 Oncogene Diffuse Large GSE135914 1
Species: Homo sapiens
Database: Enrichr library RNAseq Automatic GEO Signatures Human
Study: GSE135914
Set type: genes differentially expressed between conditions of a GEO RNA-seq study

Up-regulated or higher (250):
ABTB2 AC002398.9 ADPRS AK4 AMH ANXA2 ARL3 ARLN ARPC1A ATAD3C ATP13A2 ATP5MK ATP6V0D1 ATP6V0E1 AURKA AURKAIP1 BANF1 BCAS2 BIK BPNT1 BRPF3 BTBD9 C6orf136 CALR CASS4
CBX6 CCDC142 CD79A CDC123 CDC26 CDK2AP1 CDK2AP2 CETN4P CFI CHUK CKS2 CLTC COX16 COX17 COXFA4 CTA-246H3.11 CTD-2192J16.20 CTD-2666L21.1 CUL3 CYBRD1 CYCS DCAF4L1 DDX27 DDX46 DEDD2
DHCR7 DNAJA1 DNAJB11 DPM1 DPP9 DUSP12 DUSP14 DYNLL1 EIF1AD EIF2AK2 EIF2B4 ELOC ENAM ERG28 ESRRA FBXL15 FBXL6 FDPS FKBP2 FMC1 FMC1-LUC7L2 FOXD4L5 GALNT11 GLYR1 GPR132
GSK3A H3-3A HDAC1 HDAC3 HECTD3 HIGD1A HMGCS1 HMGN1P24 HMOX1 HOXA1 HSPA14 HSPA5 HYAL3 IDI1 IFI44L IFIT5 IFT74 ISG15 KALRN KBTBD6 KIAA1549L KIFBP KLHL18 KPTN LA16C-306E5.2
LCAT LIX1L LMAN2 LRRC8E LSM1 LSM3 LY6E MAEA MAGOH MAGT1 MANF MED19 MED27 MFAP1 MFSD2A MLEC MPC1 MPHOSPH6 MPV17L2 MROH6 MRPL13 MRPL2 MRPL22 MRPL34 MRPL49
MRPL51 MSANTD3-TMEFF1 MTCP1 MTHFS MTND1P23 MVK MYL6 NCOA5 NDUFA12 NDUFA6 NDUFAB1 NDUFAF1 NDUFB6 NDUFC1 NDUFC2 NDUFC2-KCTD14 NDUFS6 NDUFS8 NFS1 NLRC4 NPR2 NT5DC2 OAS3 OAZ1 PATJ
PDHX PDIA4 PELI3 PGAM1 PLPBP POLR2E POLR2F POR PPHLN1 PPP1R18 PPP1R8 PRICKLE4 PRPF8 PSMA3 PSMA4 PSMB2 PSMB3 PSMC4 PSMD10 PSMD11 PSMD13 PSMD3 PSMD4 RAB5IF RAB7A
RAE1 RBM8A RBX1 RNF25 RP11-106M3.2 RP11-147I3.1 RP11-155G14.5 RP11-347C12.3 RP11-446E24.4 RP11-468E2.4 RP11-91P24.1 RP13-512J5.1 RPA2 RPS27L RPSAP48 RTP4 S100A6 S1PR2 SAFB2 SAMD9 SAMHD1 SCG3 SDF2 SDHB SEC61B
SEC61G SELENOK SELENOW SEMA6A SIRT6 SKIDA1 SKP1 SLC10A3 SLC25A4 SLC35A2 SLC35G5 SLC71A2 SMIM11 SNRPG SNTA1 SPCS2 SRP14 STAP2 STK40 STX11 SULT1A3 SULT1A4 TAF13 TAF15 THRAP3
TIMM17B TM2D2 TMCO1 TMX2 TOMM6 TRAPPC4 TRIM21 TTC1 TTC8 TTF1 UBE2G1 UBE2T UBL5 UBQLN4 UQCC3 USP18 UTP14C VCP VPREB3 WBP4 WSB2 ZC3H13 ZGLP1 ZNF2 ZNF547

Down-regulated or lower (250):
A2ML1, ABRAXAS1, AC004057.1, AC006042.8, AC011330.5, AC104057.1, AC159540.14, ACSM1, ACSM3, ACSS1, ACTA1, ADA, ADAM28, ADARB1, ADGRE5, AEBP1, AHNAK, ANK1, ANKRD20A5P, ANKRD30BL, ANKRD36, ANTXRLP1, ANXA8L1, AOX3P, AQP3,
ARG1, ARHGEF6, ARSG, ATXN7L1, BAHCC1, BCOR, BEST3, BHLHE40, BTBD3, BTG1, C3orf52, C6orf120, C9orf72, CALHM6, CARNS1, CBLN3, CCDC14, CD24, CD48, CD69, CD79B, CD84, CDK18, CFAP58, CHMP7,
CKM, CLCA2, CLDN4, COL17A1, COL19A1, COL1A1, COL1A2, COL3A1, COL5A1, CREB3L4, CRNN, CRTAP, CRYBG1, CSPG4P10, CXCR4, DALRD3, DAPL1, DEPTOR, DES, DHRS12, DHRS4L2, DIPK1B, DLG2, DMKN, DNTT,
DOCK9, DPEP1, DSC2, DSC3, DSG3, DSP, DUSP1, DUSP22, DUSP26, DYM, EEF1A1P6, EEF2, EIF3FP3, ELAPOR1, EME1, EPPK1, FAM153A, FAT1, FAT2, FHL1, FLNB, FMN1, FOXN4, FRMD3, GAB2,
GADD45A, GJB2, GLUL, GNAZ, GNG7, GOLGA2P10, GPC2, GPCPD1, HES7, HEY2, HLA-DOA, HPS4, HTN1, IGFBP2, IGHD, IGHV3-33, IGKC, JAG1, JARID2, JPH2, JUN, JUND, KBTBD12, KIZ, KLF8,
KLK4, KLRC3, KLRC4, KLRK1, KRABD3, KREMEN1, KRT13, KRT14, KRT16, KRT17, KRT4, KRT5, KRT6A, KRT6B, KRT6C, LAMC2, LARGE1, LRRC75B, MAML2, MB, MCTP2, MPP1, MXRA5, MYBPC1, MYH2,
MYH7, MYL2, MYLIP, NAV1, NEB, NHSL1, NOL4, NOP53, NR1D2, NUAK2, NUDT16, OBSCN, OTUD1, PATE2, PCDHGB1, PELI2, PERP, PHLDB2, PI3, PKP1, PLA2G15, PLCH1, PLEK, PLLP, PLXNC1,
POLM, POSTN, PPEF2, PPL, PPM1H, PPP1R3E, PTPRE, PYHIN1, RAG1, RAMACL, RAPGEF2, RASA4B, RASGEF1B, RHCG, RHPN1, RIN3, RMI2, RND1, RP11-163E9.2, RP11-216L13.16, RP11-45M22.4, RP11-47I22.4, RP11-641D5.1, RP11-705C15.2, RP5-864K19.6,
RPL12P38, RPS3A, RPS3AP6, RXRA, RYR1, S100A2, S100A8, S100A9, SDC1, SFN, SH3TC1, SKAP1, SLC16A6, SLC25A6, SLC51A, SMAD1, SMIM11B, SNTB1, SNX29, SPINK5, SPRR1B, SPRR2A, SPRR3, ST3GAL5, STARD5,
STARD9, TAGAP, TAS1R1, TENT5C, TFDP2, TGIF1, TGM3, TNFRSF21, TNNI1, TNS4, TRAF6, TRGV4, TRIB2, TRIM29, TRIM44, TTLL8, TTN, VPS26B, WDR27, ZCCHC18, ZEB2, ZFAND1, ZNF277, ZNF354B, ZNF608
